PRDM14 KO MOUSE GSE45507 CREEDSID GENE 3106 DOWN
Mus musculus (genes given as human orthologs), ChEA3 benchmark signatures

Content: genes that go down after a single transcription factor is knocked out, knocked down or overexpressed (GEO study)

Genes (319):
SLC30A3, MYCL, GBX2, LGALS1, REC114, PDP2, FRMD6, PSMB5, ARRB2, GLDC, ADH1A, ADAM32, MAPT, LY75, APOM, CAMTA1, DUSP1, FNBP1L, CD3G, SLC1A1, FASTKD3, LGMN, BACE1, RENBP, SERPING1,
TSPO, PRPSAP1, SP5, GSTO1, GPAT3, RHBDF1, IL34, N4BP2, BAHD1, DCLK2, KLK1, GCAT, TOMM40L, WFDC2, FBLN1, LLGL1, ARHGAP44, TBXT, SUSD2, BAHCC1, MGRN1, TRIB3, OLIG1, CD3E, NUPR1,
SLCO2B1, TEK, NPPB, HAP1, TTC7B, EEIG1, CTDSP2, VEGFA, PDK4, EN2, TSPAN14, KANK1, MTHFD2, CTSB, KRT17, DCLK3, GM2A, CALB2, NCKAP1L, ADCK5, ALDH2, SMAD3, CLTB, IGFBP5, FGFRL1,
ACSL6, ALDH3A2, SERPINF1, WAS, PDXK, LPL, RAPGEFL1, S100A1, PDLIM4, NIBAN1, JAM2, DAZL, TGFBI, S100A13, SNTA1, GPAT2, SLC39A4, GSS, NUP210, LY6G6E, FABP3, FBLIM1, UAP1L1, FCGRT, ITPKA,
TMPRSS5, FAM117B, PPP1R1A, NR2C2AP, HEXA, ID2, UBAP1L, IER5L, ADPRH, PSAT1, SLIT2, SLC30A2, TMEM68, USP26, RAB11FIP5, SUN2, AK7, SLC25A33, IFI27, CHCHD10, AXIN2, CDKN2A, LITAF, FBXL12, FXYD6,
DPPA3, TOB1, ALOX12, PLA2G1B, LIPH, NKX6-2, SIPA1L1, CDHR1, PCP4L1, TUFT1, SP6, ASB8, ARL3, ADI1, WHAMM, CSTB, CCND3, TSKS, STARD8, PIGX, DPYSL2, ELAVL2, NEDD4L, CRTAP, CARD10,
ARL11, FETUB, KLK8, CHAC1, UBE3D, CXADR, MSC, KLHL15, SCHIP1, SLC12A8, USH1C, HMCES, INSL3, CFAP144P1, SNAI3, RAB1A, ACCSL, TFAP2C, FMR1NB, SMIM14, MME, KIT, HSPB8, DND1, GPX6,
NHERF2, C2CD4A, FAM107B, RGCC, GCLM, SOCS2, VAMP7, CAPN1, SPTBN2, WDR45, SMIM8, GPX4, NOTUM, SLC11A1, FBXO6, AHNAK, PRXL2A, ATP1B1, GPT2, TGM1, AQP3, AKAP1, HEPH, CHMP4C, KLF5,
UPP1, CSRNP1, OSM, PMEL, MRAS, PRKCZ, S100A6, DMTN, KRT8, SMARCD3, PRDM14, GPX2, RMND5B, ZEB1, EFS, GET1, HCCS, IFI35, SMTNL2, AQP9, GSC, FEZ1, GFPT2, SHMT1, PDXP,
EMP1, PNPLA2, ICAM1, CKMT1A, TFF2, TRNP1, SLC4A8, REEP1, MBD2, FGF17, CD3D, COX7A1, ITPKC, VAT1, GPNMB, DNAAF3, GSE1, AUH, PCOLCE, DNAJC5G, TRMT10A, PPP1R13B, JAML, ZDHHC8, TNNI1,
SLC29A3, PLCG2, ASS1, CSNK1E, PEG3, HTRA1, GID4, ATP5MC2, RALBP1, CENPM, TTC3, ZXDA, TEX14, RRAGB, LY6E, SSTR5, TRIM43, UBE2O, TMEM200B, SLC68A1, LAMA1, CCL25, TFCP2L1, ERICH5, SLC6A8,
AARD, RAPSN, STAT3, KRT7, ALDOC, VWF, OSTF1, SFXN2, TAF15, PPP1R14D, SPINT1, PDE1B, ZSCAN5B, SYNGR1, C2, SULT6B1, CPSF4L, DBP, NEAT1, AGRP, FKBP6, GAD1, PIM3, RNF208, TSPAN32,
DDAH2, ADSS1, BCL3, GLRX, ZMAT5, BCAM, TRMT10C, TCL1A, PGC, MLXIPL, UBD, TPD52L1, SLC22A17, BCKDHB, GLI2, FHL1, UCHL1, ACSS1, PGA5
